Organism: Homo sapiens
Source: Harmonizome dataset Tahoe Therapeutics Tahoe 100M Perturbation Atlas
Set type: drug perturbation
Association: gene-drug perturbation associations by differential expression of gene following drug perturbation
Measurement: gene expression by RNA-seq

Increased expression (100):
- HSP90B1 (heat shock protein 90 beta family member 1)
- HSP90AB1 (heat shock protein 90 alpha family class B member 1)
- PABPC1 (poly(A) binding protein cytoplasmic 1)
- HSP90AA1 (heat shock protein 90 alpha family class A member 1)
- MYH9 (myosin heavy chain 9)
- DSPP (dentin sialophosphoprotein)
- HSPA5 (heat shock protein family A (Hsp70) member 5)
- PTMA (prothymosin alpha)
- ENO1 (enolase 1)
- ZSWIM6 (zinc finger SWIM-type containing 6)
- MSN (moesin)
- APLP2 (amyloid beta precursor like protein 2)
- FTL (ferritin light chain)
- CANX (calnexin)
- EEF1A1 (eukaryotic translation elongation factor 1 alpha 1)
- VEGFA (vascular endothelial growth factor A)
- TMSB4X (thymosin beta 4 X-linked)
- EIF1 (eukaryotic translation initiation factor 1)
- ELL2 (elongation factor for RNA polymerase II 2)
- GBE1 (1,4-alpha-glucan branching enzyme 1)
- ABL2 (ABL proto-oncogene 2, non-receptor tyrosine kinase)
- MACF1 (microtubule actin crosslinking factor 1)
- SAMD4A (sterile alpha motif domain containing 4A)
- GOLGB1 (golgin B1)
- MCL1 (MCL1 apoptosis regulator, BCL2 family member)
- LAMB3 (laminin subunit beta 3)
- STAT1 (signal transducer and activator of transcription 1)
- EXT1 (exostosin glycosyltransferase 1)
- PLOD2 (procollagen-lysine,2-oxoglutarate 5-dioxygenase 2)
- NPM1 (nucleophosmin 1)
- HSPA8 (heat shock protein family A (Hsp70) member 8)
- LOC112694756 (uncharaterized LOC112694756)
- PPP1R15A (protein phosphatase 1 regulatory subunit 15A)
- PRRC2C (proline rich coiled-coil 2C)
- ARIH1 (ariadne RBR E3 ubiquitin protein ligase 1)
- PCBP2 (poly(rC) binding protein 2)
- DTNA (dystrobrevin alpha)
- UBC (ubiquitin C)
- HNRNPA1 (heterogeneous nuclear ribonucleoprotein A1)
- EEF2 (eukaryotic translation elongation factor 2)
- TMF1 (TATA element modulatory factor 1)
- TPM3 (tropomyosin 3)
- EIF2AK2 (eukaryotic translation initiation factor 2 alpha kinase 2)
- IGFBP3 (insulin like growth factor binding protein 3)
- FHIP1A (FHF complex subunit HOOK interacting protein 1A)
- KTN1 (kinectin 1)
- HNRNPC (heterogeneous nuclear ribonucleoprotein C)
- MYOF (myoferlin)
- SCFD1 (sec1 family domain containing 1)
- HNRNPH1 (heterogeneous nuclear ribonucleoprotein H1)
- ABTB2 (ankyrin repeat and BTB domain containing 2)
- TMBIM6 (transmembrane BAX inhibitor motif containing 6)
- POTEF (POTE ankyrin domain family member F)
- DST (dystonin)
- CD109 (CD109 molecule)
- AKAP13 (A-kinase anchoring protein 13)
- RABGEF1 (RAB guanine nucleotide exchange factor 1)
- BRD2 (bromodomain containing 2)
- LAMC2 (laminin subunit gamma 2)
- CALR (calreticulin)
- ITGA2 (integrin subunit alpha 2)
- MYO1E (myosin IE)
- NFKB1 (nuclear factor kappa B subunit 1)
- MACC1 (MET transcriptional regulator MACC1)
- MYO5B (myosin VB)
- NUFIP2 (nuclear FMR1 interacting protein 2)
- GOLGA4 (golgin A4)
- RAB7A (RAB7A, member RAS oncogene family)
- RAB10 (RAB10, member RAS oncogene family)
- EIF5 (eukaryotic translation initiation factor 5)
- BASP1 (brain abundant membrane attached signal protein 1)
- P4HB (prolyl 4-hydroxylase subunit beta)
- HMGB2 (high mobility group box 2)
- KIAA1217 (KIAA1217)
- PCM1 (pericentriolar material 1)
- RPL3 (ribosomal protein L3)
- LNPEP (leucyl and cystinyl aminopeptidase)
- LOC102724023 (glutamine amidotransferase class 1 domain containing 3B)
- ANO6 (anoctamin 6)
- GLS2 (glutaminase 2)
- EZR (ezrin)
- HIVEP2 (HIVEP zinc finger 2)
- FHIT (fragile histidine triad diadenosine triphosphatase)
- CLTC (clathrin heavy chain)
- MORF4L2 (mortality factor 4 like 2)
- CD44 (CD44 molecule (IN blood group))
- ARRDC3 (arrestin domain containing 3)
- CSNK1A1 (casein kinase 1 alpha 1)
- TTC3 (tetratricopeptide repeat domain 3)
- NAV2 (neuron navigator 2)
- SPTAN1 (spectrin alpha, non-erythrocytic 1)
- WNK1 (WNK lysine deficient protein kinase 1)
- PDIA6 (protein disulfide isomerase family A member 6)
- DDX60 (DExD/H-box helicase 60)
- HSPD1 (heat shock protein family D (Hsp60) member 1)
- LAMC1 (laminin subunit gamma 1)
- SEC31A (SEC31 homolog A, COPII component)
- ANKRD17 (ankyrin repeat domain 17)
- ENO2 (enolase 2)
- ERC2 (ELKS/RAB6-interacting/CAST family member 2)

Decreased expression (100):
FN1, TPT1, DCBLD2, RPL35A, CCND1, NAMPT, LMO7, KRT7, RPL9, RPL34, GAPDH, TM4SF1, RPL11, RPS24, KDM3A, CD2AP, RPS25, TOP1, ERO1A, MARCHF6, SLC5A3, RPL30, RPL19, TFG, RPL37A,
SCD, FAM3C, PLAU, CNOT2, RPS13, ZFAND6, TMEM263, HIF1A, GNAS, TMSB10, STRN3, RPS29, RPS3, DHX15, RPS23, RAD21, DYRK1A, DEK, ARF1, FUT8, NPEPPS, G2E3, UQCRB, MYL12A, RPS5,
SMURF2, CDC50A, DHX9, ITGB1, ANXA2, TMEM123, RPL12, HMGA1, TMEM165, NFKBIZ, RPL26, PRRC1, NPC2, CAPN2, RPL31, LPP, PPP2CA, LY6E, SMG7, RPLP2, RPL28, OSBPL3, NUCKS1, LIMCH1, MORF4L1,
RPL23, DUSP5, MSMO1, HNRNPD, TRIO, GNA13, ATP5F1B, OSMR, RPL6, RPS16, PALM2AKAP2, SLC6A14, RPL7A, RPL32, LMAN1, SLC25A5, PTTG1IP, CD46, RAB1A, RPL38, AREG, ACTG1, SREK1, CHMP2B, USP3

Gene list: Pralsetinib_NCI-H2347
Pralsetinib perturbation in NCI-H2347 cell line (Tahoe Therapeutics)
